MGS1093 Murine C2C12 myotube 9h diff v 0h diff GSE16992
Mus musculus, Enrichr library SysMyo Muscle Gene Sets

Study: GSE16992
Set type: genes differentially expressed in disease samples or models against controls
Resource: http://sys-myo.rhcloud.com/

Up-regulated or higher (104):
- 2310022B05Rik (RIKEN cDNA 2310022B05 gene)
- A930003A15Rik (RIKEN cDNA A930003A15 gene)
- Ablim1 (actin-binding LIM protein 1)
- Acsl6 (acyl-CoA synthetase long-chain family member 6)
- Adamts4 (ADAM metallopeptidase with thrombospondin type 1 motif 4)
- AI464131
- Aif1l (allograft inflammatory factor 1-like)
- Alas1 (aminolevulinic acid synthase 1)
- Angptl4 (angiopoietin-like 4)
- Arl6ip5 (ADP-ribosylation factor-like 6 interacting protein 5)
- Asb5 (ankyrin repeat and SOCs box-containing 5)
- Atp1a1 (ATPase, Na+/K+ transporting, alpha 1 polypeptide)
- Baiap2l1 (BAI1-associated protein 2-like 1)
- Bcl6 (B cell leukemia/lymphoma 6)
- Bysl (bystin-like)
- C1galt1c1 (C1GALT1-specific chaperone 1)
- C1qtnf3 (C1q and tumor necrosis factor related protein 3)
- Cavin4 (caveolae associated 4)
- Cd82 (CD82 antigen)
- Cdkn1c (cyclin dependent kinase inhibitor 1C)
- Chrnb1 (cholinergic receptor nicotinic beta 1 subunit)
- Cilp (cartilage intermediate layer protein, nucleotide pyrophosphohydrolase)
- Cndp2 (CNDP dipeptidase 2)
- Creld2 (cysteine-rich with EGF-like domains 2)
- Cryab (crystallin, alpha B)
- Dtx4 (deltex 4, E3 ubiquitin ligase)
- Dync1i1 (dynein cytoplasmic 1 intermediate chain 1)
- Dynll1 (dynein light chain LC8-type 1)
- E2f2 (E2F transcription factor 2)
- Exosc9 (exosome component 9)
- Fgfr4 (fibroblast growth factor receptor 4)
- Fhl1 (four and a half LIM domains 1)
- Frmpd1 (FERM and PDZ domain containing 1)
- Gadd45b (growth arrest and DNA-damage-inducible 45 beta)
- Gfra1 (glial cell line derived neurotrophic factor family receptor alpha 1)
- Gm4850 (predicted pseudogene 4850)
- Gpr176 (G protein-coupled receptor 176)
- Grtp1 (GH regulated TBC protein 1)
- Gss (glutathione synthetase)
- Gzme (granzyme E)
- Hacd1 (3-hydroxyacyl-CoA dehydratase 1)
- Hsph1 (heat shock 105kDa/110kDa protein 1)
- Itgb5 (integrin beta 5)
- Ivns1abp (influenza virus NS1A binding protein)
- Klhl30 (kelch-like 30)
- Klhl40 (kelch-like 40)
- Lman2 (lectin, mannose-binding 2)
- Lrig1 (leucine-rich repeats and immunoglobulin-like domains 1)
- Lrrn1 (leucine rich repeat protein 1, neuronal)
- Mamdc2 (MAM domain containing 2)
- Manf (mesencephalic astrocyte-derived neurotrophic factor)
- Mecr (mitochondrial trans-2-enoyl-CoA reductase)
- Mest (mesoderm specific transcript)
- Mfap5 (microfibrillar associated protein 5)
- Mfsd2a (MFSD2 lysolipid transporter A, lysophospholipid)
- Mgp (matrix Gla protein)
- Mmp15 (matrix metallopeptidase 15)
- Morrbid (myeloid RNA regulator of BCL2L11 induced cell death)
- Mrps28 (mitochondrial ribosomal protein S28)
- Msmo1 (methylsterol monoxygenase 1)
- Msra (methionine sulfoxide reductase A)
- Mss51 (MSS51 mitochondrial translational activator)
- Mtr (5-methyltetrahydrofolate-homocysteine methyltransferase)
- Nptx1 (neuronal pentraxin 1)
- Ntn4 (netrin 4)
- Nupr1 (nuclear protein transcription regulator 1)
- Odc1 (ornithine decarboxylase, structural 1)
- Olfml2b (olfactomedin-like 2B)
- Ovca2 (candidate tumor suppressor in ovarian cancer 2)
- Pde2a (phosphodiesterase 2A, cGMP-stimulated)
- Pdlim3 (PDZ and LIM domain 3)
- Pkig (protein kinase inhibitor, gamma)
- Pls3 (plastin 3 (T-isoform))
- Popdc3 (popeye domain containing 3)
- Postn (periostin, osteoblast specific factor)
- Psmd8 (proteasome (prosome, macropain) 26S subunit, non-ATPase, 8)
- Rin1 (Ras and Rab interactor 1)
- Rpf2 (ribosome production factor 2 homolog)
- Rsrp1 (arginine/serine rich protein 1)
- Rufy1 (RUN and FYVE domain containing 1)
- Scfd1 (Sec1 family domain containing 1)
- Scn5a (sodium channel, voltage-gated, type V, alpha)
- Scx (scleraxis scleraxis bHLH transcription factor)
- Sema3c (sema domain, immunoglobulin domain (Ig), short basic domain, secreted, (semaphorin) 3C)
- Sema3d (sema domain, immunoglobulin domain (Ig), short basic domain, secreted, (semaphorin) 3D)
- Sgf29 (SAGA complex associated factor 29)
- Slc25a29 (solute carrier family 25 (mitochondrial carrier, palmitoylcarnitine transporter), member 29)
- Slc29a1 (solute carrier family 29 (nucleoside transporters), member 1)
- Slc35b1 (solute carrier family 35, member B1)
- Slco3a1 (solute carrier organic anion transporter family, member 3a1)
- Smg6 (SMG6 nonsense mediated mRNA decay factor)
- Smyd1 (SET and MYND domain containing 1)
- Srpk3 (serine/arginine-rich protein specific kinase 3)
- Stk17b (serine/threonine kinase 17b (apoptosis-inducing))
- Sumf1 (sulfatase modifying factor 1)
- Susd6 (sushi domain containing 6)
- Tagln (transgelin)
- Tesk1 (testis specific protein kinase 1)
- Tfrc (transferrin receptor)
- Traf4 (TNF receptor associated factor 4)
- Trp53inp2 (transformation related protein 53 inducible nuclear protein 2)
- Vgll3 (vestigial like family member 3)
- Zfp322a (zinc finger protein 322A)
- Zfp942 (zinc finger protein 942)
